# Increased/decreased protein abundance (FAS1 (YKL182W)) in BY4741

Organism: Saccharomyces cerevisiae
Source: BioGRID ORCS
Library: Yeast Editing Library (Kruglyak, 2022) (Cytosine Base Editing-Mediated Gene Perturbation, perturbation, BE3)
Format: Pool, phenotype screen
Genes scored: 4483
Analysis: Log2 Fold Change (L2FC)
Hit criterion: Score.2 (q-Value) < 0.05
Study: Schubert OT (2022), PMID 36326816

Authors screened for genes whose perturbation by a cytosine base editor resulted in modified abundance of a GFP tagged reporter protein (FAS1 (YKL182W))|Authors used FACS to isolate cell populations which very high or very low GFP.|Genes with a significant  negative logfold change show high abundance in low GFP populations compared to high GFP populations suggesting perturbation of the gene results in decreased abundance of the tagged gene.|Genes with a signigicant positive logfold change show high abundance in high GFP populations compared to low GFP populations suggesting perturbation of the hit gene results in increased abundance of the  tagged gene.

Hits (180):
- ILV2: Log2FC -2.65
- YDR341C: Log2FC -2.47
- TRM5: Log2FC -2.32
- PRP28: Log2FC -2.18
- PPR1: Log2FC -2.13
- DHR2: Log2FC -2.12
- NFS1: Log2FC -2.05
- RCL1: Log2FC -2
- ILS1: Log2FC -1.98
- TAD3: Log2FC -1.97
- LCB1: Log2FC -1.96
- GLN4: Log2FC -1.87
- ILV3: Log2FC -1.86
- MAS2: Log2FC -1.78
- DBP9: Log2FC -1.78
- CRS1: Log2FC -1.78
- PRP4: Log2FC -1.78
- VAS1: Log2FC -1.77
- MGE1: Log2FC -1.76
- TRL1: Log2FC -1.74
- ZPR1 (zinc finger-containing protein ZPR1): Log2FC -1.72
- THO2: Log2FC -1.71
- FAL1: Log2FC -1.69
- CDC43: Log2FC -1.66
- TFC6: Log2FC -1.65
- POP1 (ribonuclease P/MRP protein subunit POP1): Log2FC -1.63
- ARB1: Log2FC -1.61
- ALA1: Log2FC -1.59
- PRP43: Log2FC -1.58
- LCB2: Log2FC -1.57
- ERV1: Log2FC -1.56
- RPA190: Log2FC -1.56
- DBP2: Log2FC -1.55
- RHO1: Log2FC -1.52
- RRN6: Log2FC -1.48
- GLY1: Log2FC -1.47
- WRS1: Log2FC -1.45
- SES1: Log2FC -1.43
- MES1: Log2FC -1.43
- GUS1: Log2FC -1.42
- HTS1: Log2FC -1.42
- ROK1: Log2FC -1.41
- RIX7: Log2FC -1.41
- KRR1: Log2FC -1.4
- GRC3: Log2FC -1.39
- SSQ1: Log2FC -1.39
- RIA1: Log2FC -1.39
- DPS1 (aspartate--tRNA ligase DPS1): Log2FC -1.38
- RPC40 (DNA-directed RNA polymerase core subunit RPC40): Log2FC -1.38
- UBX2: Log2FC -1.37
- DBP6: Log2FC -1.37
- HCA4: Log2FC -1.34
- ATM1: Log2FC -1.32
- FUN12: Log2FC -1.3
- NHP2: Log2FC -1.3
- KRE33: Log2FC -1.29
- PRO1: Log2FC -1.28
- TIF34: Log2FC -1.27
- ECM16: Log2FC -1.26
- RPO31: Log2FC -1.26
- MRD1: Log2FC -1.26
- YLR140W: Log2FC -1.25
- RPS7A: Log2FC -1.25
- DBP8 (ATP-dependent RNA helicase DBP8): Log2FC -1.24
- TPS1: Log2FC -1.2
- BUD27: Log2FC -1.2
- RPP1: Log2FC -1.2
- GCD14: Log2FC -1.2
- SPT23: Log2FC -1.2
- SAM37: Log2FC -1.2
- ILV5: Log2FC -1.19
- RRB1: Log2FC -1.19
- THP1: Log2FC -1.19
- HSP60: Log2FC -1.17
- GCD1: Log2FC -1.17
- PRP5: Log2FC -1.16
- UTP4: Log2FC -1.15
- DIM1 (putative dimethyladenosine transferase): Log2FC -1.15
- PAT1: Log2FC -1.14
- DBP7 (putative ATP-dependent RNA helicase): Log2FC -1.14
- SUA5 (threonylcarbamoyladenylate synthase): Log2FC -1.12
- SAM35: Log2FC -1.12
- RET1: Log2FC -1.11
- INO2: Log2FC -1.1
- THS1: Log2FC -1.1
- STT4: Log2FC -1.1
- CDC60 (leucine--tRNA ligase CDC60): Log2FC -1.1
- PRE6: Log2FC -1.09
- BMS1 (GTPase BMS1): Log2FC -1.09
- RVB2: Log2FC -1.09
- RPA49: Log2FC -1.08
- SUA7: Log2FC -1.08
- POP7: Log2FC -1.07
- YTM1: Log2FC -1.05
- SNU56 (Snu56p): Log2FC -1.04
- FRS2: Log2FC -1.04
- PRP31: Log2FC -1.04
- TOR2: Log2FC -1.04
- GCN5: Log2FC -1.03
- TAD2: Log2FC -1.03
- BUD32: Log2FC -1.02
- MCK1: Log2FC -1.01
- GFA1: Log2FC -1
- SSY5: Log2FC -0.98
- GCD11: Log2FC -0.97
- NMT1: Log2FC -0.97
- SPT15: Log2FC -0.96
- ERB1: Log2FC -0.96
- SUI3: Log2FC -0.96
- MKS1: Log2FC -0.93
- NOP1: Log2FC -0.9
- GCD7: Log2FC -0.88
- TRM112: Log2FC -0.88
- TIF5 (translation initiation factor eIF5): Log2FC -0.88
- TOM5: Log2FC -0.88
- SSY1: Log2FC -0.87
- TYS1: Log2FC -0.87
- CHS1: Log2FC -0.87
- PRO2: Log2FC -0.86
- SEN15: Log2FC -0.85
- PTR3: Log2FC -0.84
- PUP1: Log2FC -0.84
- HDA1: Log2FC -0.82
- DBP5: Log2FC -0.82
- DED1: Log2FC -0.82
- TIF35: Log2FC -0.81
- GCD6: Log2FC -0.8
- MRPL35 (mitochondrial 54S ribosomal protein mL38 MRPL35): Log2FC -0.8
- PCM1: Log2FC -0.8
- ERG25 (methylsterol monooxygenase): Log2FC -0.8
- POR1: Log2FC -0.8
- BRR2: Log2FC -0.77
- ERG20: Log2FC -0.77
- HAS1: Log2FC -0.76
- PBP1: Log2FC -0.75
- BCK1: Log2FC -0.75
- CYS3: Log2FC -0.74
- SEN34: Log2FC -0.73
- NAN1: Log2FC -0.72
- PKC1: Log2FC -0.67
- SMD1: Log2FC -0.67
- ILV1: Log2FC -0.66
- DRS1: Log2FC -0.66
- RPA135: Log2FC -0.66
- SUI1: Log2FC -0.64
- PDB1: Log2FC -0.62
- ERG7: Log2FC -0.57
- DBP10: Log2FC -0.52
- PPQ1: Log2FC -0.5
- HOS4 (Hos4p): Log2FC 0.54
- MPP10: Log2FC 0.56
- OLE1 (stearoyl-CoA 9-desaturase): Log2FC 0.59
- VRG4: Log2FC 0.62
- EGT2 (Egt2p): Log2FC 0.63
- RLI1: Log2FC 0.69
- ZPS1: Log2FC 0.71
- TAF6: Log2FC 0.74
- STT3: Log2FC 0.77
- LDB16: Log2FC 0.78
- PIS1: Log2FC 0.79
- POB3: Log2FC 0.86
- VPS41: Log2FC 0.88
- KRE6: Log2FC 0.9
- TCP1 (chaperonin-containing T-complex alpha subunit TCP1): Log2FC 0.91
- ADO1: Log2FC 0.91
- CAB2: Log2FC 0.93
- ACC1: Log2FC 0.95
- ANP1: Log2FC 0.98
- PEP5: Log2FC 1
- FAS1: Log2FC 1.02
- CDS1: Log2FC 1.2
- GMH1 (Gmh1p): Log2FC 1.2
- CAB1: Log2FC 1.23
- QNS1: Log2FC 1.26
- PAB1: Log2FC 1.27
- PFS2 (cleavage polyadenylation factor subunit PFS2): Log2FC 1.32
- VAM6: Log2FC 1.33
- TPD3: Log2FC 1.38
- PSD1: Log2FC 1.42
- SIT4: Log2FC 1.44

Cells: BY4741 (Saccharomyces cerevisiae)
Setup: Timecourse, 9 Hours
Phenotype: protein/peptide accumulation
